Gene set: Genes Down-Regulated In Genes Changed In HDACi 4B Treated Vs Untreated Friedreich Ataxia Carrier Blood Cells GSE30933
Species: Homo sapiens
Database: Enrichr library HDSigDB Human 2021
Study: GSE30933
Set type: gene signatures collected for Huntington's disease research
Resource: https://www.hdinhd.org/

Genes (809):
ABCB10, ABCE1, ABHD12, ABI1, ACO2, ACOT7, ACOT9, ACOX1, ACP3, ACTR2, ACTR8, ADAM9, ADAP1, ADCK1, ADCY7, ADI1, ADORA3, ADPRH, AFG1L, AGO3, AHRR, AHSA1, AK2, ALDH6A1, ALG1,
ALG10, ALG10B, ALG11, ALG13, ALG14, ALG1L2, ALG5, ALG8, ALPL, ALYREF, AMD1, ANAPC13, ANXA2, ANXA2P2, AP1B1, AP3B1, AP3S1, AP5S1, APOBR, APOC1, APOL6, APOOL, ARHGAP25, ARHGEF10L, ARL6IP1,
ARMC10, ARMC6, ARMCX1, ARPC3, ARPIN, ARSB, ASAH1, ATF5, ATF6, ATG7, ATL3, ATP1B3, ATP2A2, ATP2C1, ATP6V0A2, ATP6V0C, ATP6V1F, ATP6V1H, B4GAT1, BAALC, BANF1, BANK1, BCCIP, BCKDHA, BCL11A,
BET1, BID, BLNK, BLOC1S5, BLOC1S6, BLVRB, BLZF1, BMP2K, BPNT2, BRI3, BTBD1, BTK, C1QBP, C1QC, C8orf44-SGK3, CACYBP, CALM2, CALML4, CALR, CANX, CAPN1, CARD6, CARD9, CASD1, CAST,
CCDC32, CCDC34, CCDC43, CCL18, CCL2, CCL3, CCL3L1, CCL3L3, CCNYL1, CCNYL2, CCNYL3, CCR1, CCT3, CCT6A, CD163, CD302, CD3E, CD84, CDV3, CENPE, CENPP, CEP135, CEP152, CERS2, CETN2,
CFAP46, CFP, CGAS, CHCHD3, CHMP2B, CHMP5, CLASP2, CLEC4A, CLEC4C, CLEC7A, CLTA, CMKLR1, CMPK2, CMTR2, CNEP1R1, CNIH1, CNPY3, CNTNAP2, COA4, COBLL1, COLEC12, COLGALT1, COMMD10, COMMD8, COMT,
COPRS, COQ2, COQ7, COX7B, CPEB4, CPNE1, CPNE8, CREBBP, CRLF3, CRTAP, CSF3R, CSNK1A1, CTBS, CTDNEP1, CTNNB1, CTPS1, CTSK, CTSL, CTSV, CTSZ, CUL5, CXCL1, CXCL12, CXCL2, CXCL3,
CYB5R4, CYP20A1, DAZAP2, DCK, DCUN1D1, DCUN1D5, DDT, DDTL, DDX10, DDX60, DEPTOR, DERA, DHRS4, DHRS4L1, DHRS4L2, DHRSX, DHX15, DHX37, DIP2B, DIPK2A, DIS3L, DLAT, DLD, DMAC2L, DNAAF5,
DNAJA4, DNAJB11, DNAJB12, DNAJC11, DNAJC3, DNM1L, DOCK1, DOCK7, DOK2, DOK3, DOP1B, DPH3, DPH3P1, DPP3, DPP9, DRAP1, DSC2, DTX3L, DUSP1, DYRK1B, DYSF, EAF2, EBNA1BP2, ECD, EGR1,
EIF2AK2, EIF2B3, ELL2, ELOVL1, ENC1, ENG, EPAS1, EPC1, ERICH1, ERLIN2, ESF1, ETF1, ETFA, ETNK1, EXOSC3, EXOSC6, FAH, FAM174A, FAM91A1, FBN2, FBXO28, FBXO6, FECH, FERMT3, FEZ2,
FFAR2, FGD2, FGD6, FKBP1A, FKBP1C, FLVCR2, FMNL2, FOS, FRMD3, FRMD4A, FUCA2, FUOM, FUT4, GALK2, GAR1, GART, GASK1B, GBE1, GCA, GDI2, GEMIN6, GFM1, GGCT, GIMAP8, GLUL,
GNAQ, GNB4, GOLIM4, GOSR2, GPATCH4, GPN1, GPR137B, GPR34, GPR84, GTF2E1, GTF2F1, GTF2F2, GTF2H3, GTF2IRD2, GTF2IRD2B, GTF3C6, GUF1, HACD2, HAMP, HAVCR2, HCFC1, HDGF, HEATR3, HEBP1, HESX1,
HIF1A, HINT3, HM13, HMOX1, HNMT, HNRNPA3, HPRT1, HPSE, HS3ST2, HSP90AA1, HSP90AA4P, HSPH1, HYOU1, ICAM1, IDH1, IDH2, IER5L, IFI35, IFIH1, IFIT3, IGSF6, IL6, IL6R, ILF3, INSIG1,
INTS2, IPO13, IPO4, IPO7, IQCK, IRAK1, IREB2, ISOC2, ITFG1, ITFG2, ITGA4, ITPA, ITPR2, JCHAIN, JKAMP, KCNJ5, KCNK13, KCNMA1, KDELR2, KIF1C, KIF5B, KMO, L3HYPDH, LACC1, LACTB,
LACTB2, LAIR1, LAIR2, LANCL2, LAP3, LARP7, LEP, LGALS9, LGALS9B, LGALS9C, LILRA1, LILRA2, LILRA3, LILRA4, LILRA6, LILRB1, LILRB2, LILRB5, LRFN4, LRP8, LSM1, LSM12, LSP1, LST1, LXN,
LY96, LYPLA1, LZIC, M6PR, MACROH2A1, MAD2L1, MAGED2, MAN2B1, MAN2B2, MAP3K20, MAP4, MAPK1, MAPK6, MARCO, MCCC2, MCM4, MCM5, MCOLN1, MCTP1, MDFIC, MDM4, ME2, MED27, MED8, METTL1,
MFSD1, MFSD12, MGAT4A, MGLL, MGST2, MICOS13, MIPEP, MLEC, MLKL, MMADHC, MMP19, MNDA, MOB1B, MON1B, MORC3, MPDU1, MPHOSPH6, MPP1, MRAS, MRC1, MRE11, MRPL12, MRPL15, MRPL18, MRPL24,
MRPL30, MRPL32, MRPL35, MRPL50, MRPL54, MRPL9, MRPS28, MRPS35, MRPS7, MRS2, MRTO4, MTHFD2, MTM1, MTMR12, MTREX, MYD88, MYDGF, MYO1E, MYO5A, MYO7A, NAAA, NAGA, NAMPT, NANS, NAPA,
NBN, NCBP2, NCBP2L, NCK1, NDC1, NDUFA9, NDUFB5, NFKBIB, NHLRC2, NIP7, NIPSNAP2, NIPSNAP3A, NIPSNAP3B, NLN, NLRC4, NME1-NME2, NME2, NME2P1, NMI, NNT, NOG, NOMO1, NOMO2, NOMO3, NOP16,
NR1H3, NRAS, NRP1, NRP2, NRROS, NSDHL, NUP37, NUPR1, OAS2, ODC1, OPA3, OPN3, OS9, OSBPL10, OSBPL1A, PAK1IP1, PARPBP, PARVB, PARVG, PAX8, PBDC1, PCBD1, PCCB, PDE12, PDHX,
PDIA6, PDP1, PDPK1, PDPK2P, PDXDC1, PDXDC2P, PEBP1, PEPD, PES1, PFKFB3, PGAM1, PGAM4, PGD, PGGT1B, PGLS, PGRMC1, PHACTR1, PHC3, PHKB, PI4K2B, PIGK, PIGW, PILRB, PIR, PIWIL2,
PKD2L1, PLCG2, PLEKHB2, PLEKHF2, PLK4, PLOD1, PLOD3, PLPP3, PLXNC1, PMF1, PMF1-BGLAP, PMFBP1, PMP22, PNPT1, POGLUT3, POLD3, POLR1C, POLR2D, POMP, POR, PPDPF, PPID, PPP2CB, PPP2R3C, PPP2R5D,
PRCC, PRDX3, PRKAG2, PRXL2A, PRXL2C, PSMA1, PSMA4, PSMB5, PSMD14, PSMG1, PTGDS, PTPA, PTRHD1, PUDP, PUM3, PUS7, PYHIN1, QDPR, QKI, QTRT2, RAB10, RAB1A, RAB28, RAB2A, RAB38,
RAB3IL1, RAB5C, RAD51AP1, RALB, RAP2A, RAP2B, RARRES1, RASGRP3, RASSF4, RB1, RBM18, RBM28, RBM3, RBMX, RBP7, RBX1, RCN1, RELB, RESF1, RFC2, RGS12, RGS19, RHNO1, RHOQ, RIOX1,
RIT1, RMDN1, RNF135, RNFT1, RNH1, RP2, RPE, RPEL1, RPF2, RPN1, RPS21, RPS6KA4, RRP12, RRP15, RRS1, RSBN1L, RTCA, RTL6, RTP4, RUNDC1, RUVBL2, SAMD4A, SAMHD1, SAMTOR, SAR1B,
SBNO1, SCARB1, SCIMP, SDCBP, SDHC, SEC23B, SEC23IP, SERPINB8, SETDB2, SGK1, SGK3, SGPL1, SH2B3, SH3GLB1, SH3RF1, SIDT2, SIGLEC1, SIGLEC24P, SIGLECL1, SIPA1L2, SLBP, SLC15A3, SLC18B1, SLC1A3, SLC1A5,
SLC25A13, SLC25A20, SLC25A24, SLC25A26, SLC25A40, SLC25A46, SLC29A3, SLC2A8, SLC2A9, SLC30A1, SLC33A1, SLC35B1, SLC35C1, SLC35F6, SLC36A1, SLC38A6, SLC38A7, SLC39A11, SLC39A9, SLC49A3, SLC49A4, SLC66A3, SLC6A6, SLC7A8, SLC9A9,
SLCO2B1, SLK, SMARCB1, SMC2, SMPDL3A, SNAP23, SNRPC, SNRPD1, SNRPF, SNTB1, SNX20, SNX22, SNX4, SNX8, SOD2, SON, SPAG7, SPAST, SPATS2L, SPCS2, SPCS3, SPIB, SPIRE1, SPPL2A, SPRYD4,
SPTLC1, SQSTM1, SRFBP1, SRPK2, STAB1, STAG2, STEAP3, STIP1, STK3, STRAP, STX7, SUB1, SUCLA2, SULF2, SUSD1, SWAP70, SYNCRIP, TAF1B, TAF5L, TAGLN2, TANGO2, TASOR, TCIRG1, TENT2, TFRC,
TGIF1, THOC6, THRAP3, TIGAR, TIMM21, TLNRD1, TM2D1, TM4SF19, TM6SF1, TMED10, TMED2, TMED7, TMED7-TICAM2, TMEM126A, TMEM144, TMEM158, TMEM170A, TMEM192, TMEM26, TMEM268, TMEM87B, TMX2, TNFRSF17, TNFRSF21, TNFSF13,
TNPO1, TOPBP1, TOR3A, TOR4A, TP53, TPCN2, TPM4, TRAK1, TRIM37, TRPV2, TSC22D2, TSPAN3, TSPAN4, TTC27, TUBA1A, TUBA1C, TUBB4B, TUBB6, TXNDC15, TXNDC17, UBE2K, UBFD1, UFC1, UFM1, UGGT1,
UHMK1, UQCRC2, URB2, USF2, UTP18, UVRAG, VAMP3, VAMP7, VASP, VBP1, VPS26A, VPS29, VPS35, VPS35L, VTI1B, VWA5A, WAC, WASHC2A, WASHC2C, WDR12, WTAP, XPO1, YBX1, YIF1B, ZBTB3,
ZDHHC24, ZEB2, ZFX, ZFYVE16, ZMYND11, ZNF185, ZNF24, ZNF280D, ZNF670
